Gene list: BRD-K26674531_GR-235_HCC515_6.0_h_10.0_um
Species: Homo sapiens
Database: Harmonizome dataset LINCS L1000 CMAP Signatures of Differentially Expressed Genes for Small Molecules
Set type: small molecule perturbation
Association: gene-small molecule associations by differential expression of gene following small molecule perturbation
Measurement: gene expression by L1000 assay

Increased expression (38):
- 1060P11.3
- DNTT (DNA nucleotidylexotransferase)
- LAMA4 (laminin subunit alpha 4)
- DEPP1 (DEPP autophagy regulator 1)
- C1QA (complement C1q A chain)
- APOB (apolipoprotein B)
- STX1A (syntaxin 1A)
- SLC5A6 (solute carrier family 5 member 6)
- ENPP2 (ectonucleotide pyrophosphatase/phosphodiesterase 2)
- MAN1A1 (mannosidase alpha class 1A member 1)
- CLDN3 (claudin 3)
- KRT23 (keratin 23)
- MTSS1 (MTSS I-BAR domain containing 1)
- GATA3 (GATA binding protein 3)
- SYT1 (synaptotagmin 1)
- VDAC1 (voltage dependent anion channel 1)
- CYP1A1 (cytochrome P450 family 1 subfamily A member 1)
- GHR (growth hormone receptor)
- RHOB (ras homolog family member B)
- RNF167 (ring finger protein 167)
- CXCL10 (C-X-C motif chemokine ligand 10)
- ICAM2 (intercellular adhesion molecule 2)
- LCP1 (lymphocyte cytosolic protein 1)
- IGHD (immunoglobulin heavy constant delta)
- IL13RA2 (interleukin 13 receptor subunit alpha 2)
- IFI16 (interferon gamma inducible protein 16)
- TXNL4B (thioredoxin like 4B)
- CXCL13 (C-X-C motif chemokine ligand 13)
- AKAP12 (A-kinase anchoring protein 12)
- CD24 (CD24 molecule)
- CLDN4 (claudin 4)
- IGFBP7 (insulin like growth factor binding protein 7)
- ORM1 (orosomucoid 1)
- CLU (clusterin)
- HMOX1 (heme oxygenase 1)
- H1-2 (H1.2 linker histone, cluster member)
- CIAO3 (cytosolic iron-sulfur assembly component 3)
- RBP4 (retinol binding protein 4)

Decreased expression (44):
- ACAT2 (acetyl-CoA acetyltransferase 2)
- ALDH7A1 (aldehyde dehydrogenase 7 family member A1)
- ATP6V0B (ATPase H+ transporting V0 subunit b)
- BST2 (bone marrow stromal cell antigen 2)
- CXCL2 (C-X-C motif chemokine ligand 2)
- CXCL5 (C-X-C motif chemokine ligand 5)
- CXCL8 (C-X-C motif chemokine ligand 8)
- EPN2 (epsin 2)
- G0S2 (G0/G1 switch 2)
- GREM1 (gremlin 1, DAN family BMP antagonist)
- HAT1 (histone acetyltransferase 1)
- HES1 (hes family bHLH transcription factor 1)
- HIP1 (huntingtin interacting protein 1)
- IGF1R (insulin like growth factor 1 receptor)
- INAVA (innate immunity activator)
- KCNJ15 (potassium inwardly rectifying channel subfamily J member 15)
- MOB4 (MOB family member 4, phocein)
- NDN (necdin, MAGE family member)
- NR4A2 (nuclear receptor subfamily 4 group A member 2)
- PARP2 (poly(ADP-ribose) polymerase 2)
- PDGFD (platelet derived growth factor D)
- PIK3C2B (phosphatidylinositol-4-phosphate 3-kinase catalytic subunit type 2 beta)
- POSTN (periostin)
- PPP3CA (protein phosphatase 3 catalytic subunit alpha)
- PRDX2 (peroxiredoxin 2)
- QPRT (quinolinate phosphoribosyltransferase)
- RFX5 (regulatory factor X5)
- RGS2 (regulator of G protein signaling 2)
- SGCE (sarcoglycan epsilon)
- SKAP2 (src kinase associated phosphoprotein 2)
- SLC39A8 (solute carrier family 39 member 8)
- SPARC (secreted protein acidic and cysteine rich)
- SPINK1 (serine peptidase inhibitor Kazal type 1)
- TFPI (tissue factor pathway inhibitor)
- TFRC (transferrin receptor)
- TGFBR2 (transforming growth factor beta receptor 2)
- THBS2 (thrombospondin 2)
- TIPARP (TCDD inducible poly(ADP-ribose) polymerase)
- TM9SF2 (transmembrane 9 superfamily member 2)
- TNS3 (tensin 3)
- TSPAN8 (tetraspanin 8)
- UFM1 (ubiquitin fold modifier 1)
- VCAN (versican)
- YME1L1 (YME1 like 1 ATPase)
